Organism: Mus musculus (genes given as human orthologs)
Source: Harmonizome dataset RummaGEO Drug Perturbation Signatures
Set type: drug perturbation
Association: gene-drug perturbation associations by differential expression of gene following drug perturbation
Measurement: gene expression by RNA-seq

Increased expression (936):
AARS1, ABCC1, ABCC3, ACHE, ACOXL, ACSF2, ACSL4, ACTB, ACTL6B, ACVR2B, ADAM33, ADAMTS1, ADAMTS5, ADAMTSL4, ADGRE1, ADGRG6, ADGRL2, ADSS1, AFG3L2, AGFG2, AGPAT2, AGRN, AGT, AGTPBP1, AHR,
AHRR, AKAP12, AKAP5, AKR1B1, ALDH18A1, ALDH1L1, ALDH3B1, ALPK1, AMACR, AMOT, ANG, ANKRD29, ANKRD6, ANO6, ANTXR2, ANXA4, ANXA5, AOX1, AP1S2, APAF1, APOBEC1, APOBEC3H, APOE, AQP2, AQP4,
ARFGEF3, ARHGEF10, ARHGEF19, ARHGEF28, ARHGEF4, ARHGEF40, ARL6, ARMCX1, ARPC1B, ARPIN, ARVCF, ASAP3, ASF1B, ASNS, ASPG, ASPH, ASS1, ATF3, ATF7, ATG9B, ATP13A3, ATP1A1, ATP2B1, ATP9A, AXL,
B2M, B3GALT1, BAG3, BAIAP2L1, BCL3, BCL6, BEGAIN, BEND4, BHLHE40, BIK, BIN2, BIRC2, BMP1, BPGM, BPIFB6, BST2, BTC, BTK, C19orf12, C1QA, C1QB, C1QC, C1QTNF12, C3AR1, C5orf15,
C7orf57, CA5B, CA8, CALCA, CAMK2G, CAPN2, CAPNS1, CAPRIN2, CARHSP1, CARS1, CASP8, CCDC134, CCDC190, CCDC194, CCKBR, CCM2, CCN1, CCNO, CD151, CD180, CD1D, CD274, CD33, CD37, CD38,
CD44, CD47, CD48, CD52, CD53, CD63, CD68, CD9, CDH13, CDH2, CDK17, CDKL5, CEBPA, CEBPB, CEBPD, CELA1, CERKL, CFAP126, CFAP410, CFAP99, CFI, CHDH, CHI3L1, CHL1, CHRD,
CHRDL1, CHRNB4, CHST2, CITED1, CLCA1, CLEC7A, CLIC1, CLRN1, CLU, CNN3, CNNM4, CNP, CNPPD1, CNTF, CNTNAP1, COL16A1, COL25A1, COL4A1, COMMD7, COPB2, COPG1, COQ4, CP, CRACD, CRB3,
CREB3L2, CREB5, CRIP2, CRLF2, CRYAB, CRYBG3, CRYM, CSF1, CSF1R, CSF3R, CSMD2, CST7, CTNNAL1, CTSC, CTSD, CTSS, CTTN, CTTNBP2NL, CUL7, CUX1, CX3CR1, CXCL16, CYB5B, CYBA, CYFIP1,
CYP51A1, DAG1, DBI, DCLK3, DCPS, DCUN1D4, DDR1, DENND3, DGKD, DGKQ, DHRS1, DKK3, DKK4, DLL1, DLX3, DNA2, DNAAF4, DNMT3B, DNTTIP2, DOCK1, DOCK2, DOCK6, DOCK7, DOK7, DOP1B,
DPP3, DPY19L3, DTX3L, DUSP2, DUSP6, E2F6, EDN2, EFEMP1, EFEMP2, EGFR, EGR2, EIF4E3, ELK3, EME2, EMP3, ENTPD2, EPHA2, EPHX1, ERAP1, ERLIN2, ETS2, ETV1, ETV6, EXTL2, EZR,
F2RL1, F9, FADS1, FADS2, FAM167A, FAM43A, FAM78B, FARP1, FAS, FAT1, FBLIM1, FBXO24, FBXO9, FBXW8, FCAMR, FCER1G, FCGR1A, FCGRT, FCRL2, FGD2, FGF2, FGR, FHAD1, FLNA, FLNC,
FLOT1, FLOT2, FN1, FNBP1L, FOSB, FOSL1, FOXP1, FRMD8, FUCA1, FUCA2, FUT1, FXYD1, FXYD5, FYB1, FYRD1, GADD45B, GALK2, GALNS, GALNT13, GALNT6, GARS1, GAS2L1, GCKR, GCLM, GDF10,
GFAP, GLDC, GLIPR2, GLO1, GLTP, GM2A, GMIP, GNA14, GNB2, GNB3, GNG12, GPC3, GPD1L, GPR143, GPR146, GPR157, GPR162, GREB1, GREM2, GRIA1, GRM6, GRN, GSAP, GTF2A1, GUSB,
GYS1, H6PD, HAVCR2, HCK, HDAC7, HECTD2, HELB, HERC6, HEXA, HEXB, HEY2, HIP1R, HK1, HK3, HKDC1, HLTF, HMGB1, HMOX1, HPGDS, HSD17B10, HSD17B2, HSD3B7, HSPB6, HSPG2, HTR3A,
HTRA1, HTRA3, ICAM1, ICE1, ICOSLG, IDH1, IDUA, IFI27L2, IFI35, IFIH1, IFNAR2, IFT57, IGF2BP1, IGSF10, IGSF11, IKBIP, IKZF4, IL10RB, IL13RA2, IL17RA, IL1R1, IL6ST, ILDR2, IMPG2, INF2,
ING2, INPP5D, INPP5F, INSIG1, INSL3, IPO4, IPO5, IRAK1, IRAK3, IRF1, IRF5, IRF8, IRF9, ISG15, ITGA2, ITGA4, ITGA6, ITGAM, ITGAV, ITGAX, ITGB2, ITGB5, ITGB8, IZUMO4, JAK3,
JAM3, JUNB, KAZN, KCNG4, KCNQ4, KCNT1, KCTD12, KDELR2, KDF1, KDR, KIAA1671, KIAA2012, KIF14, KIRREL3, KLF7, KLHL2, KLHL29, KLHL8, KREMEN1, LACTB2, LAD1, LAG3, LAMA5, LAMC1, LAMTOR5,
LAPTM5, LCAT, LCN2, LCP1, LDLR, LFNG, LGALS3BP, LGALS9, LGI4, LIF, LIMCH1, LIMD1, LIN7A, LIN7B, LITAF, LMAN1, LMNTD2, LMO1, LONRF1, LOXL4, LPIN3, LRFN2, LRG1, LRIG1, LRRC18,
LRRC2, LRRC66, LRRFIP1, LSR, LSS, LST1, LTBP3, LTBR, LY6H, LY86, LY9, LYN, MAFK, MAGI3, MAMDC2, MAN2A1, MAN2B1, MAN2B2, MAP3K1, MAP3K5, MAP3K8, MAP4K4, MAPK11, MAPRE1, MARK1,
MARVELD3, MCAM, MCL1, MELTF, MEST, MICAL1, MICALL2, MIDEAS, MINDY2, MIP, MKNK1, MKRN2OS, MLC1, MLF1, MLXIPL, MOB3C, MOCS1, MON1B, MRPS25, MRPS27, MSMO1, MSN, MTHFD1, MTHFD1L, MTHFD2,
MTMR11, MTNR1B, MVP, MYB, MYD88, MYDGF, MYH9, MYO10, MYO1C, MYO1D, MYO1E, MYO1F, MYO1G, MYO5B, MYOF, NAA35, NACC2, NAPRT, NAV1, NAV2, NCALD, NCF1, NCKAP1L, NDNF, NECTIN3,
NEURL1, NFATC1, NFIB, NFIX, NFKB2, NFKBIZ, NHSL2, NIN, NKX1-1, NLRC5, NMI, NMNAT3, NOTCH1, NPHP3, NR1H4, NRBP2, NRM, NRP1, NSUN7, NTN4, NUB1, NUDT6, NUPR1, OCIAD2, OLFM2,
OLFML3, OPLAH, OSBPL6, OSMR, OXCT1, P2RX7, P2RY12, P2RY6, P3H3, PADI2, PAIP2B, PALLD, PARP12, PARP14, PARP3, PARP9, PBXIP1, PCDHB14, PCDHB15, PCOLCE, PCSK2, PCSK6, PDE3B, PDGFRA, PDLIM3,
PDLIM4, PDPN, PFKFB3, PGAP3, PGGHG, PHLDB1, PHLPP2, PIK3AP1, PKD1, PKIG, PKP2, PLAT, PLCB3, PLCB4, PLCE1, PLD4, PLEKHA4, PLEKHD1, PLEKHG2, PLEKHG5, PLIN2, PLK2, PLP2, PLPP1, PLPP3,
PLPPR3, PLS1, PLSCR2, PLVAP, PLXDC2, PLXNA2, PLXNA3, PLXND1, PMVK, POLA2, POLD4, POLR3K, PPIB, PPM1E, PPM1H, PPM1M, PPP1R10, PRAG1, PRDX5, PRELP, PREX1, PRKCB, PRKG1, PRKX, PROS1,
PRPH, PRR15, PRR5L, PRSS23, PRTG, PSD2, PSMB10, PSMB8, PSMB9, PSME1, PTAFR, PTGFR, PTGS1, PTH1R, PTP4A3, PTPN13, PTPN2, PTPN6, PTPRC, PTPRJ, PTPRN, PXDN, PXYLP1, PYGM, QKI,
QSOX1, R3HCC1L, RAB12, RAB27A, RAB31, RAB32, RAB7B, RABGGTA, RACGAP1, RAF1, RARB, RASAL3, RASSF2, RASSF4, RBM17, RBP1, RBP3, RELA, RELB, RFX2, RGMA, RGS10, RGS11, RGS12, RHBDF1,
RHOC, RHOJ, RIGI, RIPK1, RNASE4, RNF112, RNF135, RNF144B, RNF180, RNF19B, RNF213, ROBO1, ROCK2, RPAP2, RPS6KA1, RPS6KA2, RPTOR, RRAS, RSAD2, RSU1, RTKN2, RTP4, RUNX1, RWDD4, S100A1,
S100A10, S100A13, S100A16, S100A4, S100A6, SAMD1, SAMD4A, SARDH, SASH1, SBNO2, SCARA3, SCCPDH, SCN7A, SCN8A, SCNN1A, SCPEP1, SCUBE1, SDCBP, SEC16B, SEC22C, SEC24D, SEC61A1, SEL1L, SELENON, SELENOP,
SELPLG, SEMA5A, SERPING1, SERTAD1, SETDB2, SGCB, SGPL1, SGSH, SH3D19, SHBG, SHISA5, SIAH3, SKAP2, SKIC2, SLA, SLC11A1, SLC12A4, SLC14A1, SLC15A3, SLC1A1, SLC1A4, SLC25A37, SLC25A45, SLC27A4, SLC29A3,
SLC2A12, SLC2A13, SLC40A1, SLC41A1, SLC41A2, SLC43A3, SLC4A3, SLC4A5, SLC50A1, SLC6A2, SLC7A4, SLC7A8, SLCO2B1, SLIT3, SLTM, SMIM3, SMIM36, SNCB, SNTB1, SNX19, SOCS3, SORBS2, SORCS2, SORL1, SOX6,
SPAG17, SPATA13, SPATA6, SPIDR, SPON1, SPRY1, SPSB1, SPSB2, SPTAN1, SPX, SQLE, SREBF2, SRI, SRPK3, SRPRA, SSH3, ST3GAL3, ST3GAL4, ST6GALNAC5, STARD4, STAT1, STAT2, STAT3, STAT5A, STEAP4,
STING1, SULF1, SULF2, SYDE1, SYNGR3, SYNPO, SYNPR, SYT12, SYT2, TAGLN2, TAP1, TAP2, TAPBP, TAPBPL, TAX1BP3, TBC1D10A, TBC1D22A, TCAF2, TCEANC2, TCTA, TEAD3, TENM3, TENT5C, TEX15, TEX26,
TGFB1I1, TGFBR2, TGM2, THG1L, TIMELESS, TIMP1, TIMP2, TIRAP, TLL1, TLR1, TLR2, TLR3, TLR4, TLR7, TMC6, TMEM119, TMEM132B, TMEM150C, TMEM165, TMEM176A, TMEM176B, TMEM252, TMEM26, TMEM268, TMEM63A,
TMEM64, TMEM71, TMEM98, TMOD1, TMTC2, TNF, TNFRSF1A, TNFRSF1B, TNFRSF21, TNFRSF8, TNFSF9, TNIP2, TNNT1, TNNT2, TNS2, TOGARAM2, TOR4A, TPCN2, TPI1, TPM4, TRAM1, TREM2, TRH, TRIM21, TRIM56,
TRIM68, TRIM72, TRIML1, TRPM1, TRPM2, TSC22D4, TSPO, TST, TTC28, TTC39A, TTLL10, TTYH1, TTYH2, TUBB4B, TUBB6, TULP3, TWF1, TYK2, TYROBP, UAP1L1, UBA7, UBE2L6, UBXN7, UFSP1, UNC5C,
UNC93B1, USP18, USP42, UTRN, VAMP5, VAT1L, VAV1, VCAM1, VCL, VIM, VIT, VPS13C, VPS37A, VSIG10L, VSIR, VWF, WDFY4, WFS1, WIPI1, WWTR1, XAF1, XXYLT1, YAP1, YARS1, ZBTB42,
ZBTB7C, ZC3H12C, ZC3HAV1, ZCCHC24, ZDHHC18, ZEB2, ZFP36L1, ZFYVE28, ZNF217, ZNF365, ZNF704

Decreased expression (1201):
GLCCI1, MBD4, EBPL, C2CD5, AIPL1, CCDC126, PDE6B, SNRK, CYB5R1, SKA2, CERS4, TULP1, RAD51C, MPP4, MFAP3, COA7, CFAP20, KIRREL1, MANEAL, PRR11, CCPG1, STK11IP, USP3, IPO8, CDK5RAP2,
FEM1C, CRX, SDHAF4, CAMK1G, NHLRC2, BORCS8, ANAPC16, SUGP2, SPRING1, ZNF566, COL22A1, MYLK, NAPSA, LRTM3, GPC2, HNRNPAB, TAB3, GUCA1A, UFSP2, CCDC63, CA4, SCAMP2, CFAP54, ABHD8, C11orf98,
ANGPT2, ACSL6, NLRC4, ASRGL1, NRIP1, TARDBP, RABGAP1L, HSBP1L1, UNK, TOB1, IVD, STAM2, NDC1, DIAPH3, DNAH9, FEM1A, LIMA1, OSGEP, APC, HNRNPR, SRPK2, PRPF39, TXNL4A, DDX6, FGFBP3,
BMI1, MRPL32, NOL4L, NXNL1, USP54, HPDL, SLC9A5, FAAP100, BCL2, PPARGC1B, ATPSCKMT, MECP2, UNC45A, ESRRB, ARIH2, RSRP1, FNIP2, CEP250, HSPA4L, STYX, BRD3, ZZZ3, SIK2, SPATA1, VTN,
WDTC1, TTC39C, STARD7, NEMF, ICMT, KMT5C, TNFAIP3, CNTLN, PDZD2, PRSS54, ERC2, SUPT16H, ZBTB6, HOOK1, GRM8, RABL3, SMIM24, C1orf115, DLEU7, GET4, SPEN, CFAP206, CDK19, ANKRD53, CHTOP,
TIMM17A, IDE, SMIM44, MAP2K7, DUSP14, POFUT1, NFYA, PCBP4, COL4A3, SARM1, ZBTB44, RNASEH2B, KLHL12, SERINC4, SCN4A, SCRN3, KIAA1614, CCDC117, ARL4D, TBC1D24, PLAGL2, EZH1, LRRK1, MTA2, RANGRF,
HNRNPM, HEMK1, ATAD2B, LYRM9, TMEM214, CCDC24, PSD, BRWD3, PLEKHF2, MYRIP, TMEM150B, ZNF536, NTNG2, PTGIS, NDUFB8, TET3, SAP30L, RBM7, TUG1, TMEM170B, NUCB2, USP6NL, SKIDA1, GTF3C2, RSPO2,
VPS37C, ZNF329, IVNS1ABP, CDS1, TIAL1, TMEM229B, TLCD5, OTUD4, CERT1, PTP4A2, RNF181, LARP4, MEF2B, SNX21, STAB2, MED4, KMT2D, PTPRCAP, ARHGEF33, TNRC6B, POFUT3, AGTRAP, SLC25A22, PLPP2, RMDN3,
NLK, FRMD4B, AFF1, FHOD1, WDR31, CITED2, AMZ2, MECR, STK38, FRMPD1, SERF2, TLN2, ELOVL4, SLC25A5, RMND5A, NANOS1, RABGEF1, BZW2, FSBP, CRK, KRTDAP, ACBD5, DKK1, ZNF326, MSI1,
KNSTRN, C4orf46, ZNF146, DENND1A, ARG2, DCUN1D3, USP49, MOK, BBS5, USP53, SLC25A33, POC5, DLG1, FAM193B, HIRIP3, PTPN7, CCDC89, TADA2A, MMS19, C3orf18, DPY30, FANCG, LPIN1, PITPNM1, SMC4,
CCNL1, B4GALT1, SLC25A19, PALB2, HES5, PRCD, TTC8, MFN1, CCDC38, BRCC3, NIM1K, ZNF740, GOT1L1, CDC7, NRL, KDM3B, SPMIP9, ZNF654, ELFN1, ZMYND8, TMEM259, TDRD7, IST1, ANO2, NDUFA10,
MYH7B, ADAMTS16, TMPRSS5, DALRD3, MFSD2B, FANCC, BBS7, WDR27, SLC26A2, XRRA1, LSM14B, GPR135, ANKRD44, SPC25, NDRG3, SCUBE3, FHIP1A, ZNF784, CEBPZOS, ANKDD1B, TUBE1, SLC25A35, GPATCH8, GTPBP2, SRSF7,
RALGPS2, GUCA1B, SH3GLB1, TUB, STRBP, SCAMP5, TCTN1, FYCO1, NFATC2IP, MYLIP, ADGRF5, YBX3, FLVCR1, RDH8, CSMD1, OSBPL5, ZC3H11A, TRPC1, LEKR1, TRIP10, RASSF8, PITPNM3, CAMTA2, CACNA1F, RP1L1,
DRC4, TSPAN5, TOP1MT, RMND1, THSD7B, PRICKLE1, IFT122, GLP2R, ASTL, BRCA1, TMEM38A, FBXL5, SIRT4, CACNB2, TRMT5, PTBP2, FANCE, ELOVL2, SEMA7A, TRAPPC9, PHYHD1, PPM1D, RSBN1L, GRAMD1B, LSM2,
CHCHD3, CEP43, L1TD1, TMEM63B, MNS1, CTSF, CCN6, PUS3, LRP4, CFAP157, PDE6D, N4BP2, MIF4GD, SLC17A3, CCDC127, TAPT1, INO80D, ACAD8, RHOT2, PRR14, PPP1R12B, CYB561A3, USP12, FAM149B1, SMIM31,
CPLX4, AMMECR1, SEC14L2, ARL13B, SIRT2, TINCR, MEIG1, DLG4, GPR108, PKMYT1, CC2D2A, CACNA2D4, HSF2, LAPTM4B, SAMD8, QARS1, PRKAB1, PTPRU, SLC38A3, PMM1, CMTM4, TDRKH, LCMT2, GZMM, TPD52,
SCRN2, IGSF9, OARD1, RABIF, ZNF322, PRPH2, GTF2E1, KIF21B, MAP7, PACSIN2, SLC29A2, TCP11, METTL3, NKD1, CCDC150, SP3, AAGAB, SUSD3, GUCD1, RHPN1, ABCG1, ARL3, HCLS1, TBC1D8, INPP5K,
HSDL1, EPB41L5, GALNT10, TSGA10, ME2, PLEKHM3, AQP1, SYNE3, ATP11A, SEBOX, DDI2, CDC42EP3, FBXL12, STX3, INTS13, TAF4, FRMPD2, GPN3, LRIT1, ZNF787, ZFP36L2, AKNA, GLB1L3, NDUFS2, MAX,
CIMAP3, SNTA1, FAM120A, GADD45A, NFATC3, KIF3B, CHD1, HYPK, CIRBP, HDAC9, LCA5, MTURN, GNAZ, FUBP1, ELK4, SGK1, SIAH1, CPM, FAM53B, XRCC6, GART, GNAT1, TTLL3, PRSS38, DDX17,
DDRGK1, SLC25A27, RBM12B, CNBD2, IPMK, SP4, NAE1, GNGT1, NMB, ATP2C1, MREG, RDH12, SLC25A25, SGF29, NUFIP2, NLRX1, TRAF3IP3, HACD3, DCAF10, CATSPERT, CEP57, WHRN, HPF1, TOX4, DOLK,
CNGA1, H2AC1, STK25, RCAN1, PDE6A, PKD1L3, TRIM36, GMCL1, RNF123, RGS9, P2RX3, CD207, PSKH1, DNAJC28, TMEM35A, GPR152, ALPL, AGPAT3, UROS, PRDM9, C12orf57, DYNC2I1, PCMTD2, TIMM44, IMMT,
EXD2, TBCC, LRRN4CL, MAP10, USH2A, MPPED2, AKAP1, ABHD17B, LCLAT1, UNC119, CDH16, CPE, ZNF444, SMPD2, ADIPOR1, NOP56, BIN1, VPS29, SH3GL2, KATNIP, MGAT1, AP2A2, ZNF660, CABP2, MRPL55,
RUFY3, CCSER1, SLFN14, FNDC1, WDR17, CACNA1S, HNRNPH3, PRKCZ, ATP8A2, MRPL14, SPAST, LLGL2, DDX23, RIC1, RREB1, LMOD1, SLC16A1, HAPLN3, DCUN1D2, MPP7, GABRQ, ABHD14A, MAP4K3, STK31, GNB5,
CEP85, TNFSF13, HILPDA, ITPRID2, NXNL2, PYURF, PRDM1, ZBTB34, YBX1, GRAMD2A, WDR59, DUSP11, FAM89A, UBE2B, HMBOX1, VOPP1, LYSET, RNF150, RSRC2, WFDC3, CTR9, RBM20, FAM161A, EXT1, ARMC1,
YTHDC1, SEMA4C, PCSK4, KDM4C, ATP6V0E2, CD300A, SFXN2, ADRA2A, GLA, MPI, PLA2R1, MTFP1, IMPDH1, HMGN2, KATNAL2, HEXD, CADM1, UCMA, IFT38, PPARGC1A, GLI4, JAGN1, GNRH1, MED6, DCBLD1,
WIPI2, PROSER2, PROM1, ATF2, DIXDC1, CDKL3, SH3BGRL2, SLCO1C1, PHF20, APPL2, SLC6A6, TNFSF12, LZTFL1, CCDC107, WBP1L, USP47, CUL5, POU2F1, ENTPD5, INSM1, PPARA, SEMA3F, PPA1, CCNA2, ABCA4,
KRT25, CCDC51, KLHL3, PPEF2, LPIN2, NNAT, PAK1IP1, PCDHGB1, FAM53C, DRD4, ADNP2, MACIR, TBC1D32, SSH1, ARHGAP19, GPSM2, PPM1N, STK17B, PARS2, CCDC14, ACTL6A, LPGAT1, CCDC28B, CEP120, EML5,
GNB1, PLEKHA8, OAZ1, MEAK7, DNAI4, CTXN1, BTBD19, CFAP70, POMT2, CINP, MSL2, MYH11, UTP3, PANK4, PAN3, CDK5R2, NEMP1, MTFR1, PCF11, INPP1, SVIL, GRTP1, ORMDL1, BLOC1S4, IRF3,
ARHGAP10, H2AC25, GFPT1, RHO, CEP63, PABPC1L2B, RASL11A, ADAMTSL4-AS2, UMAD1, RAPGEF5, PIGM, RAMP3, KHNYN, GDPGP1, LAS1L, MYBL2, PIK3R1, DESI2, RPP40, DPCD, EML4, SS18L2, DGAT1, MLLT3, ZBED3,
PELI3, SHISA4, CCDC180, EPB41, TMEM87B, CENPA, ZBTB5, TAS1R1, MIER2, SLC46A1, PSMG2, GUCY2F, ATP6V0B, HADHB, NXF1, CFAP53, HSF2BP, PSMD9, L3HYPDH, SLC20A1, UROD, MCM10, HNRNPF, SLC44A1, C2orf68,
ACADVL, AZIN2, CHRNA5, PLCXD2, FBXL20, PLCH2, APEH, TMEM218, WNT9B, PPIL4, B4GALT2, C1QL4, CISH, DNAAF9, ILF2, NOL11, LRRC27, RTBDN, LBHD1, SUV39H2, SRSF1, EML3, RNF24, VBP1, RCVRN,
SLC25A28, CCNJ, SLA2, MED31, HSPA1A, PDC, SERINC5, ARAF, ODAD4, MYEF2, NCBP2, GPBP1L1, GRK1, RBBP5, RBM12, SAXO2, FAXC, USP33, PDIA5, TMA7, RPGRIP1, THAP12, DUSP7, KCNV2, VLDLR,
TRMT10A, RAB43, CCNT1, RGS9BP, PBX1, MTDH, CDC37L1, CNOT6, UBXN11, TMED1, RP1, DOCK8, ZNF7, BRAF, THOC5, SYS1, PURG, XIAP, TMEM201, DNMBP, MYCBP, SRSF5, MCM8, STAG3, CCN4,
STK39, REEP6, ZCCHC7, SLCO4A1, SAXO6, COMMD1, WBP4, CTBS, FAM227A, JAM2, CXCL12, AHSA1, PSMC6, ZSWIM5, DSCAML1, RXRA, HNRNPU, UBXN10, KDSR, ZNF281, TEX30, WDR90, FARSA, KCNB1, KREMEN2,
FABP12, SNTB2, DNAJC4, MIMS1, SPOP, C5orf24, SLC4A7, C4orf33, ORMDL3, GTF2H1, MRPL49, CCT5, DNAI3, MTMR1, H1-4, ZNF691, SLX1A, BBS2, NEDD4L, POLG2, ARRB2, ZBTB11, ABHD3, ZNF597, PIP4K2C,
ZNF454, PRPF4, SPMIP8, NUP88, PLCD3, TMEM177, PKM, CUL4A, SP1, MSH2, MYO15A, RRP1B, FZD4, IQCK, ATG4B, MTRES1, IFT81, PTGR3, PLEKHG4, SPRY2, CFAP96, FRYL, ARK2N, CCNL2, CAMSAP1,
SLC24A1, PLK5, DPF3, FXYD6, ZFP14, CTC1, C2CD2L, PRSS56, OSBPL8, CRH, IER3, PCBP2, TGM7, SENP2, YPEL2, DNAJB6, DVL2, SREK1, OPTN, PHAX, KLHL18, ZBED4, ARHGEF10L, COL20A1, TOP2B,
ILKAP, UNC13B, POU6F1, DYNC1LI2, ZBTB26, HAUS3, KANK1, VEZF1, MAPRE3, SDCCAG8, DHRS3, RBM25, RAB28, GRK4, PTPN18, KRAS, LUC7L, MED13L, LPCAT1, ALMS1, CKMT1B, CLASP1, C19orf85, PIAS3, MOG,
FHOD3, ENKD1, CEP57L1, PLA2G3, HNRNPL, HSP90AA1, ASPM, ZEB1, LRIT2, CDNF, TRA2A, PTPN21, KIAA1191, PPIH, RHOT1, EDEM2, ANKRD66, NT5E, HAUS1, GATB, RANBP6, ATRIP, CSNK1G1, FSD1L, ABCG4,
CCDC187, KCNJ14, GPATCH2L, NTM, KLHDC10, SLC25A42, COXFA4, EDN3, HOMER3, SCARB1, UQCC3, BCL2L13, EPS8, RAD54B, TLCD3B, BTG4, PIK3CA, RFC4, JRKL, MAP3K3, DRC10, ZAN, USP21, PDE8A, ZFAND5,
EPB41L2, RHBDL3, CEP19, FAM178B, RAB5IF, HSP90B1, PEX5L, ZNF770, ZNF646, POU2AF2, PDE8B, TAOK3, NAT9, DPM1, MEX3B, MAMLD1, SLC16A6, GKAP1, TMEM138, SON, NDUFB11, HNRNPA2B1, PLEKHG3, ESRRG, RPL9,
ARIH1, RBM6, LMNB1, HDC, NHP2, CEP164, WDR93, ADCY6, ENOX1, SLC17A7, GJD2, CPT1A, ZNF207, MAPK9, FAM149A, TMEM108, AGGF1, MAN2A2, PLA2G7, ZSCAN26, AMER1, SFXN5, MILR1, ZBTB10, PURB,
ATP11B, ALG13, SLC31A2, SV2B, CYTH2, PDE6G, TCEANC, ZSCAN22, MEP1B, KPNA2, CDR2, FSCN2, ROM1, HERC3, NPEPPS, JMJD6, TMEM107, KTN1, RDM1, SLC12A6, SNRNP35, RNF8, PPP3CC, DDHD1, MARS2,
CCNDBP1, NAAA, GAS7, TOB2, DDX5, DGKE, BHLHE41, LMLN, LAMTOR3, LYAR, ST3GAL1, ZCCHC3, PNPLA3, TPGS2, NDUFS3, UCKL1, CSTF2T, LNX2, YBX2, SRSF6, ZFC3H1, GPSM1, UBR2, SHISAL2B, MBNL1,
PTGES2, GLB1L2, ZC2HC1C, PFKFB2, KLHL41, SLC9A7, ING4, TNPO2, MEF2C, RPS27A, SLC1A7, TET2, FAM3C, DYRK2, AP3S1, TRAFD1, KIFC3, RNF183, STK35, SPG7, MAS1, RFFL, GALNT4, UPF3B, HOOK3,
H1-2, LUC7L3, CCDC166, CRLF3, WDR89, ATG12, CAMKK2, GRINA, CERK, CNGB1, RIMS2, HHLA1, PIGC, SNTG2, MPLKIP, FAM107B, MOB1B, SERPINI1, DNAJA4, SAMD11, CLK1, SLC25A10, WDR47, ANKRD33, PRMT7,
C16orf96, YOD1, POU5F1, NIPBL, BBS9, WDCP, HSPA14, PM20D1, CRB2, BTBD7, LMBR1L, MAST2, HNRNPA1, CRTC3, ZDHHC5, SGTB, DCTN6, NAT10, SH2D1A, LYSMD3, RO60, THADA, KMT2C, TARBP1, NR2E3,
UMODL1, NCAPD3, LYPLA1, OFD1, ALDH9A1, GXYLT1, ITGA11, MSANTD7, SLC17A9, PIAS1, LRPPRC, NDUFAF2, ARHGAP24, TIGAR, SEPHS2, DENND10, ZNF280B, MRPL15, JAG1, PRPF31, ZDHHC7, MC1R, RNASEH2C, RPUSD3, CSTPP1,
SMIM40

Set: GSE184902_4_v_0_adiponectin_mouse
bulk rna seq wt retina p30 age (days) 30 strain c57bl/6j vs bulk rna seq ko retina p30 age (days) 30 strain c57bl/6j adipor1 / (RummaGEO, )
Study: GSE184902
Link: https://rummageo.com/term-search?q=GSE184902
